FABP4
Homo sapiens, Harmonizome dataset LINCS L1000 CMAP CRISPR Knockout Consensus Signatures

fatty acid binding protein 4, adipocyte. FABP4 encodes the fatty acid binding protein found in adipocytes. Fatty acid binding proteins are a family of small, highly conserved, cytoplasmic proteins that bind long-chain fatty acids and other hydrophobic ligands. It is thought that FABPs roles include fatty acid uptake, transport, and metabolism. [provided by RefSeq, Jul 2008] (NCBI Entrez Gene Database, 2167)

Link: https://ncbi.nlm.nih.gov/gene/2167
Set type: gene perturbation
Association: gene-gene associations by differential expression of gene A following perturbation of gene B
Measurement: gene expression by L1000 assay

Increased expression (250):
GNAS, SERPINA3, MSX1, NID1, SERPINB2, COL15A1, MEIS2, TGFBR3, PRR7, ANO1, MEN1, NIBAN1, PTGER4, TAC1, SNAP25, GAS1, VLDLR, SLC2A10, IFI44L, PFKFB3, DMD, DDX21, MX1, MX2, ZNF281,
FOXN3, LMO2, PRAME, OXA1L, SCGB2A1, FNBP1, ADAMTS5, MATN2, ITPKB, BEX1, EEF1A2, LYST, TNC, ATP1A1, PDZRN3, RFC5, CSRP2, MKNK2, TFF1, ZIC1, SCGB2A2, EIF4B, APOD, GPC3, RPS4Y1,
GPC4, MLPH, TCN1, C14orf132, KCNJ2, NAV2, OXTR, GBP1, IDO1, ASPN, TLCD3A, TENT5A, IGFBP5, COL21A1, PMP22, KCNN2, BMP7, RREB1, ALDH1A3, TNFRSF10B, EGFL6, DKK1, GREB1, DENND5A, FOSL2,
SRPX, GAD1, PROM1, ELP1, SLC4A4, CHSY1, CAPN6, ATP1A2, GAS7, CNTN1, ZNF512B, PEG3, MTUS1, CD74, PIP4K2A, MPPED2, IFI44, MEIS1, PHLPP1, C5AR1, CNN3, ACKR3, SFRP1, MEOX2, EYA2,
ACSL1, OAS2, PITPNC1, GABRP, CMAHP, SPOCK1, LAMP5, ELOVL5, MID1IP1, SLC6A14, KANK1, LGR5, HEY1, PSAP, GOLM1, PFKP, HSPA6, IFI6, FRY, CX3CR1, OLFML2A, KYNU, JARID2, PCLAF, SACS,
MYO1C, GNG5, HOXB2, SLC7A1, FNDC3B, UCP2, EGR3, IVNS1ABP, HEY2, ATAD2, TIMP3, CD93, ELAPOR1, CCR7, ARHGEF6, TPP1, OAS3, ENO2, MIA, ARPP19, LARP1, LYN, ZW10, DDX17, SCGB1D2,
PLP1, RAD23B, DEPTOR, IGSF3, SST, RUNX3, FAM120A, SEC62, RTN2, SLC25A6, HLA-DRB1, TNFAIP6, TMEM131L, PLPP2, HOXB6, SMARCA2, TMEM158, HAND2-AS1, RGS4, ALCAM, LRIG1, PDZD2, TYMS, RCAN1, TMBIM6,
B4GALT5, LAMA4, MFAP5, PLEKHB1, TUBB2B, GATM, SV2C, HLA-DMA, SHOX2, PALMD, CENPE, CXCL8, EMX2, GALNT12, SET, IMPDH2, RAB21, RBMS1, IL1RN, TNFSF4, IRS2, DDX42, INSR, EEF2, BCL2A1,
ROBO1, FKBP4, SHC1, CALCA, REV3L, LAMB1, DST, SORBS1, TESC, RGS5, ARHGAP32, ITGA4, HOXB7, EDN3, YES1, HIGD2A, SPG11, B4GALT4, NOTCH3, ADAR, RALBP1, SOBP, PPIF, TUBB2A, STC1,
COL18A1, MANBA, ST3GAL6, PDE4DIP, PLOD2, PNISR, DYNLL1, SELL, ZNF106, ERAP2, SYK, SPRY1, AHNAK, PCDH8, OGN, HUWE1, ISL1, ATP1B3, AK4, RRAGD, IRS1, CHST7, POSTN, SERPINF1, KLF2

Decreased expression (249):
TXNDC9, CXCL13, NNMT, JCHAIN, TM4SF1, MEF2C, KRT17, MAP7, VAMP8, SRGN, DNM1L, SLPI, ATP8B1, CD9, GAS6, S100A2, KRT18, TMEM176A, ELN, TMEM176B, BGN, CLU, SKAP2, SPINT2, ACP5,
PSMD10, ACAA2, PIN1, CEBPA, GPX3, C1QB, CLDN3, KRT20, ITGAE, MICAL2, CKS2, LYZ, SIRT3, CLEC10A, DNAJC12, CPA3, CXCL14, NT5DC2, TSPAN4, C1QA, OTULINL, TSPO, ENG, RB1, CHI3L1,
RPA3, ITGBL1, CGRRF1, CD52, COMMD8, UCHL3, JUP, IL18, SMARCD3, NPIPB3, KRT19, CLDN4, NOX1, ZNF544, AKR1C2, POLR2L, HOPX, STAB1, AKR1C1, FST, SLC38A1, RAB32, TMEM106C, CETN2, S100P,
DNASE1L3, FGFR3, ENC1, SOWAHC, MLF1, LTB, CAPZA2, SLC38A6, CISH, C1S, FUT8, ELF3, ACAT2, GTPBP8, RAP2A, COXFA4, SLC25A14, TGFBR2, MALL, DCXR, S100A8, RARRES2, SLC46A3, MIOS, C1R,
WT1, FABP1, IGFBP4, PSMD13, MMP7, PHTF2, SERPINB5, SEPTIN10, CAPG, BUD23, ZNF160, ID1, NRXN2, FBXW12, PTGDS, SEL1L3, IL32, NSL1, APOC1, COX7A2, UCHL1, IFT57, NAT1, RBM3, ADIRF,
FOLR1, ABHD11, TSPAN6, TMEM106B, PALLD, TRIM29, TUBA4A, DENND1B, TCEAL9, LDOC1, PPP1CA, SCNN1A, PUF60, CCL19, FCGR2B, COX7B, ZBED2, EVI2A, ITPR3, BANK1, KRT8, HAUS2, ALDH2, ME1, COG2,
PRKCI, EPS8L2, SERPINE2, DCTPP1, NIT2, FGD6, ST6GALNAC5, PLEKHF2, ASCL1, CD48, CCNB1, FADD, TPSAB1, DLGAP5, DSE, DHCR24, SOSTDC1, MCOLN1, EPX, LST1, HAMP, KRCC1, DAB2, FPR3, MICU2,
CD59, TAOK1, PON2, EFNA1, TMEM14B, RASSF7, COL2A1, RAB20, PFDN4, ORC4, CXCL9, CACNA2D2, SPON1, ALOX15B, CHIC2, MSMO1, FBLN5, RBM34, CEACAM7, CHP1, CGA, THAP11, FERMT1, HMGB3, CCNE2,
SLC26A3, CPNE1, POLR2J2, TMEM160, BCL7B, DCK, GSPT2, PERP, ZDHHC8BP, TMBIM4, CSRP1, CLCA1, TST, SLC44A4, MMP12, ZC2HC1A, MYCL, GLB1L2, FUCA1, TFAM, YME1L1, TMT1A, GET1, PAPSS2, COX16,
ADSL, NFU1, P3H2, IL13RA2, SORBS3, CD1C, RAB8A, ABAT, CDKN3, COPS4, RRAS, HMGCS2, GUSBP3, CLEC3B, PNKP, H2AC25, DACH1, GNG10, SUCLA2, HMGB1, FBXL2, C2, ALPK1, KCTD5
